Idoxuridine_KATO III
Homo sapiens, Harmonizome dataset Tahoe Therapeutics Tahoe 100M Perturbation Atlas

Idoxuridine perturbation in KATO III cell line (Tahoe Therapeutics)

Set type: drug perturbation
Association: gene-drug perturbation associations by differential expression of gene following drug perturbation
Measurement: gene expression by RNA-seq

Increased expression (100):
AHNAK, CTNNB1, EMP1, HNRNPA2B1, LMO7, FGFR2, SPTBN1, HSPA5, GPRC5A, EIF4A2, ANXA1, AREG, UBC, HSP90B1, APLP2, DSCAM, HSP90AB1, KRT8, MYH9, PPP1R15A, ARL6IP1, LDHA, ITGA6, CEACAM5, EPCAM,
CALM2, PCBP2, MBNL2, EIF1, ASPH, DSG2, PDIA4, DSPP, PABPC1, UBE2H, HMGB2, ANLN, POTEF, APP, SEL1L, EZR, CD2AP, MACF1, ASNS, ADAM9, ESRP1, YWHAZ, AKAP9, MKI67, KRT19,
SLC2A1, NPM1, TJP1, ANXA2, CEACAM6, IQGAP1, ZSWIM6, BAIAP2L1, TMEM45B, MYL6, QSOX1, CALR, SUN1, XPOT, PGK1, ENO1, ATXN1, SFTPA2, BNIP3L, TM4SF1, COPB1, INSIG1, LAMC2, NPEPPS, MUC13,
SEPTIN9, MPRIP, SCD, TMC5, IFI27, CLDN4, KLF3, RAD21, GDA, ATF4, EXT1, ARF4, SREBF2, YBX1, HLA-A, ARHGEF12, CLDN7, LLGL2, MRFAP1, CD55, PDIA6, EIF4H, RPN2, RAB10, MYOF

Decreased expression (100):
- TMSB10 (thymosin beta 10)
- NPSR1 (neuropeptide S receptor 1)
- GMDS (GDP-mannose 4,6-dehydratase)
- RPS6 (ribosomal protein S6)
- MAML2 (mastermind like transcriptional coactivator 2)
- RPL35A (ribosomal protein L35a)
- RPS3 (ribosomal protein S3)
- RPL23 (ribosomal protein L23)
- SAMD12 (sterile alpha motif domain containing 12)
- RPS16 (ribosomal protein S16)
- RPL34 (ribosomal protein L34)
- EHBP1 (EH domain binding protein 1)
- LRBA (LPS responsive beige-like anchor protein)
- PTMA (prothymosin alpha)
- HSP90AA1 (heat shock protein 90 alpha family class A member 1)
- ACACA (acetyl-CoA carboxylase alpha)
- RPS25 (ribosomal protein S25)
- RPS8 (ribosomal protein S8)
- RPLP1 (ribosomal protein lateral stalk subunit P1)
- PHF14 (PHD finger protein 14)
- RPL19 (ribosomal protein L19)
- RPS24 (ribosomal protein S24)
- S100P (S100 calcium binding protein P)
- RPS27 (ribosomal protein S27)
- PPARG (peroxisome proliferator activated receptor gamma)
- RPS29 (ribosomal protein S29)
- RAD51B (RAD51 paralog B)
- CDK6 (cyclin dependent kinase 6)
- RPL36 (ribosomal protein L36)
- RPL38 (ribosomal protein L38)
- PFN1 (profilin 1)
- TPT1 (tumor protein, translationally-controlled 1)
- PPDPF (pancreatic progenitor cell differentiation and proliferation factor)
- RPS19 (ribosomal protein S19)
- RBCK1 (RANBP2-type and C3HC4-type zinc finger containing 1)
- RPL37A (ribosomal protein L37a)
- RPL12 (ribosomal protein L12)
- RAI1 (retinoic acid induced 1)
- RPS14 (ribosomal protein S14)
- FRMD5 (FERM domain containing 5)
- RPL26 (ribosomal protein L26)
- IFITM3 (interferon induced transmembrane protein 3)
- RPS17 (ribosomal protein S17)
- SLC38A1 (solute carrier family 38 member 1)
- RPL18 (ribosomal protein L18)
- EIF5B (eukaryotic translation initiation factor 5B)
- TRIM2 (tripartite motif containing 2)
- FTL (ferritin light chain)
- HSPD1 (heat shock protein family D (Hsp60) member 1)
- S100A9 (S100 calcium binding protein A9)
- SEC61G (SEC61 translocon subunit gamma)
- RPS21 (ribosomal protein S21)
- CEMIP (cell migration inducing hyaluronidase 1)
- ATF7IP2 (activating transcription factor 7 interacting protein 2)
- RPL37 (ribosomal protein L37)
- RPL35 (ribosomal protein L35)
- RAB2A (RAB2A, member RAS oncogene family)
- TNRC6B (trinucleotide repeat containing adaptor 6B)
- RUNX1 (RUNX family transcription factor 1)
- MTHFD2 (methylenetetrahydrofolate dehydrogenase (NADP+ dependent) 2, methenyltetrahydrofolate cyclohydrolase)
- RPL9 (ribosomal protein L9)
- TBC1D22A (TBC1 domain family member 22A)
- ARHGAP6 (Rho GTPase activating protein 6)
- EIF4G3 (eukaryotic translation initiation factor 4 gamma 3)
- GARS1 (glycyl-tRNA synthetase 1)
- BRD4 (bromodomain containing 4)
- SPINT2 (serine peptidase inhibitor, Kunitz type 2)
- SSR4 (signal sequence receptor subunit 4)
- SHROOM3 (shroom family member 3)
- RNF13 (ring finger protein 13)
- PHLDA1 (pleckstrin homology like domain family A member 1)
- THOC2 (THO complex subunit 2)
- TMSB4X (thymosin beta 4 X-linked)
- CCND1 (cyclin D1)
- PALLD (palladin, cytoskeletal associated protein)
- SULF2 (sulfatase 2)
- ABHD2 (abhydrolase domain containing 2, acylglycerol lipase)
- HMGA1 (high mobility group AT-hook 1)
- CTNND1 (catenin delta 1)
- CHLSN (cholesin)
- RACK1 (receptor for activated C kinase 1)
- RPL7A (ribosomal protein L7a)
- PPIG (peptidylprolyl isomerase G)
- IMMP2L (inner mitochondrial membrane peptidase subunit 2)
- RPL31 (ribosomal protein L31)
- GOLPH3L (golgi phosphoprotein 3 like)
- TMCC1 (transmembrane and coiled-coil domain family 1)
- TCF12 (transcription factor 12)
- CDK2AP2 (cyclin dependent kinase 2 associated protein 2)
- NSMCE2 (NSE2 SUMO ligase component of SMC5/6 complex)
- ABHD17C (abhydrolase domain containing 17C, depalmitoylase)
- SLC6A14 (solute carrier family 6 member 14)
- TAS2R14 (taste 2 receptor member 14)
- MTHFD1L (methylenetetrahydrofolate dehydrogenase (NADP+ dependent) 1 like)
- RPL30 (ribosomal protein L30)
- RPL17-C18orf32 (RPL17-C18orf32 readthrough)
- BTBD9 (BTB domain containing 9)
- COG5 (component of oligomeric golgi complex 5)
- STAU1 (staufen double-stranded RNA binding protein 1)
- NIBAN1 (niban apoptosis regulator 1)
